Gene list: CRCGN009_HEPG2_24H:M06
Species: Homo sapiens
Database: Harmonizome dataset Carcinogenome Chemical Perturbation Carcinogenicity Signatures
Description: di(2-ethylhexyl)phthalate 1.25 um perturbation at 24 h in HEPG2 (Carcinogenome)
Set type: small molecule perturbation
Association: gene-small molecule perturbation associations by differential expression of gene following small molecule perturbation
Measurement: gene expression by L1000 assay

Increased expression (28):
INPP4B, ABCC5, CHMP6, GPATCH8, PPARG, KCNK1, PRKCH, FZD7, ANO1, GSTZ1, DHDDS, GATA2, PPIC, JADE2, CST1, ZNF589, SLC38A10, PPP1R26, TNIP1, SFTPB, DDX42, MBOAT7, AXIN1, TACO1, STRADA,
NPDC1, CST2, RRS1

Decreased expression (27):
LDHD, POLR2I, ST6GALNAC2, CD320, COG2, PCNA, IARS2, C2CD5, FIS1, COX6B1, OXA1L, PKIG, NGRN, PLEKHJ1, HMG20B, ACAA1, MAP4K4, ITGB1BP1, WASHC4, CASP3, TXNDC9, CEP83, SSBP2, PRPF4, CXCL2,
MRPL42, UFSP2
